Entecavir (monohydrate)_PANC-1
Homo sapiens, Harmonizome dataset Tahoe Therapeutics Tahoe 100M Perturbation Atlas

Entecavir (monohydrate) perturbation in PANC-1 cell line (Tahoe Therapeutics)

Set type: drug perturbation
Association: gene-drug perturbation associations by differential expression of gene following drug perturbation
Measurement: gene expression by RNA-seq

Increased expression (100):
- ERRFI1 (ERBB receptor feedback inhibitor 1)
- AKAP12 (A-kinase anchoring protein 12)
- RTN4 (reticulon 4)
- JMJD1C (jumonji domain containing 1C)
- TXNRD1 (thioredoxin reductase 1)
- TMEM41B (transmembrane protein 41B)
- ZFP36 (ZFP36 zinc finger CCCH-type)
- ITGB1 (integrin subunit beta 1)
- GCNT2 (glucosaminyl (N-acetyl) transferase 2 (I blood group))
- GARS1 (glycyl-tRNA synthetase 1)
- ANXA2 (annexin A2)
- TBC1D8 (TBC1 domain family member 8)
- ATP13A3 (ATPase 13A3)
- SERPINE1 (serpin family E member 1)
- ERO1A (endoplasmic reticulum oxidoreductase 1 alpha)
- CDK19 (cyclin dependent kinase 19)
- BIRC2 (baculoviral IAP repeat containing 2)
- DGKD (diacylglycerol kinase delta)
- BIRC6 (baculoviral IAP repeat containing 6)
- ZNF292 (zinc finger protein 292)
- ARRDC3 (arrestin domain containing 3)
- SCD (stearoyl-CoA desaturase)
- P4HA1 (prolyl 4-hydroxylase subunit alpha 1)
- KPNB1 (karyopherin subunit beta 1)
- SUPT5H (SPT5 homolog, DSIF elongation factor subunit)
- GOLT1A (golgi transport 1A)
- SNX14 (sorting nexin 14)
- ADAM17 (ADAM metallopeptidase domain 17)
- TMEM123 (transmembrane protein 123)
- PLOD2 (procollagen-lysine,2-oxoglutarate 5-dioxygenase 2)
- NPM1 (nucleophosmin 1)
- SPAG9 (sperm associated antigen 9)
- SFTPA2 (surfactant protein A2)
- GPRC5A (G protein-coupled receptor class C group 5 member A)
- WWTR1 (WW domain containing transcription regulator 1)
- OGA (O-GlcNAcase)
- MATR3 (matrin 3)
- NUP58 (nucleoporin 58)
- RB1CC1 (RB1 inducible coiled-coil 1)
- FBL (fibrillarin rRNA 2'-O-methyltransferase)
- TAF1D (TATA-box binding protein associated factor, RNA polymerase I subunit D)
- SEC63 (SEC63 protein translocation regulator)
- ANLN (anillin, actin binding protein)
- TRA2A (transformer 2 alpha homolog)
- USP3 (ubiquitin specific peptidase 3)
- TCEA1 (transcription elongation factor A1)
- STAT3 (signal transducer and activator of transcription 3)
- ESYT2 (extended synaptotagmin 2)
- MAP3K2 (mitogen-activated protein kinase kinase kinase 2)
- FOSL1 (FOS like 1, AP-1 transcription factor subunit)
- EEF1A1 (eukaryotic translation elongation factor 1 alpha 1)
- RBM39 (RNA binding motif protein 39)
- VMP1 (vacuole membrane protein 1)
- EPRS1 (glutamyl-prolyl-tRNA synthetase 1)
- SUCO (SUN domain containing ossification factor)
- NAMPT (nicotinamide phosphoribosyltransferase)
- AVL9 (AVL9 cell migration associated)
- NOP58 (NOP58 ribonucleoprotein)
- KDM3A (lysine demethylase 3A)
- UGCG (UDP-glucose ceramide glucosyltransferase)
- DDIT4 (DNA damage inducible transcript 4)
- ZFR (zinc finger RNA binding protein)
- SNX9 (sorting nexin 9)
- TNFRSF10B (TNF receptor superfamily member 10b)
- KMT2A (lysine methyltransferase 2A)
- ARF4 (ARF GTPase 4)
- YEATS2 (YEATS domain containing 2)
- SESN2 (sestrin 2)
- ARHGEF12 (Rho guanine nucleotide exchange factor 12)
- YWHAQ (tyrosine 3-monooxygenase/tryptophan 5-monooxygenase activation protein theta)
- IMMT (inner membrane mitochondrial protein)
- MARF1 (meiosis regulator and mRNA stability factor 1)
- GOLGA4 (golgin A4)
- CHD1 (chromodomain helicase DNA binding protein 1)
- CTDSPL2 (CTD small phosphatase like 2)
- CD109 (CD109 molecule)
- LSM14A (LSM14A mRNA processing body assembly factor)
- BRWD3 (bromodomain and WD repeat domain containing 3)
- PCBP2 (poly(rC) binding protein 2)
- RLF (RLF zinc finger)
- PREPL (prolyl endopeptidase like)
- SRP54 (signal recognition particle 54)
- AFAP1 (actin filament associated protein 1)
- XPO1 (exportin 1)
- WDR43 (WD repeat domain 43)
- CCNL1 (cyclin L1)
- IPO7 (importin 7)
- MARCHF6 (membrane associated ring-CH-type finger 6)
- EIF4B (eukaryotic translation initiation factor 4B)
- ITGAV (integrin subunit alpha V)
- SMG1 (SMG1 nonsense mediated mRNA decay associated PI3K related kinase)
- MTHFD2 (methylenetetrahydrofolate dehydrogenase (NADP+ dependent) 2, methenyltetrahydrofolate cyclohydrolase)
- KLF6 (KLF transcription factor 6)
- SEMA4B (semaphorin 4B)
- AFDN (afadin, adherens junction formation factor)
- TPD52 (tumor protein D52)
- OGT (O-linked N-acetylglucosamine (GlcNAc) transferase)
- RBPJ (recombination signal binding protein for immunoglobulin kappa J region)
- RAB6A (RAB6A, member RAS oncogene family)
- NAP1L1 (nucleosome assembly protein 1 like 1)

Decreased expression (100):
- KCNMA1 (potassium calcium-activated channel subfamily M alpha 1)
- VCL (vinculin)
- TMSB10 (thymosin beta 10)
- AHNAK (AHNAK nucleoprotein)
- THSD4 (thrombospondin type 1 domain containing 4)
- TRIO (trio Rho guanine nucleotide exchange factor)
- SLC35F3 (solute carrier family 35 member F3)
- MT2A (metallothionein 2A)
- DST (dystonin)
- HSP90AA1 (heat shock protein 90 alpha family class A member 1)
- INTS6 (integrator complex subunit 6)
- RPS16 (ribosomal protein S16)
- HMGA2 (high mobility group AT-hook 2)
- MACF1 (microtubule actin crosslinking factor 1)
- RPLP2 (ribosomal protein lateral stalk subunit P2)
- HNRNPA2B1 (heterogeneous nuclear ribonucleoprotein A2/B1)
- SAMD4B (sterile alpha motif domain containing 4B)
- KCNQ5 (potassium voltage-gated channel subfamily Q member 5)
- PITPNC1 (phosphatidylinositol transfer protein cytoplasmic 1)
- IMMP2L (inner mitochondrial membrane peptidase subunit 2)
- ATG7 (autophagy related 7)
- RPL35A (ribosomal protein L35a)
- TNS3 (tensin 3)
- DIAPH2 (diaphanous related formin 2)
- EGFR (epidermal growth factor receptor)
- RPLP1 (ribosomal protein lateral stalk subunit P1)
- TPM1 (tropomyosin 1)
- EXT1 (exostosin glycosyltransferase 1)
- HSPG2 (heparan sulfate proteoglycan 2)
- TANC2 (tetratricopeptide repeat, ankyrin repeat and coiled-coil containing 2)
- ZSWIM6 (zinc finger SWIM-type containing 6)
- PRG2 (proteoglycan 2, pro eosinophil major basic protein)
- PTK2 (protein tyrosine kinase 2)
- MAML3 (mastermind like transcriptional coactivator 3)
- DOCK1 (dedicator of cytokinesis 1)
- EHBP1 (EH domain binding protein 1)
- CARD18 (caspase recruitment domain family member 18)
- RPS19 (ribosomal protein S19)
- EXOC4 (exocyst complex component 4)
- MYO1E (myosin IE)
- ZNF407 (zinc finger protein 407)
- HIVEP3 (HIVEP zinc finger 3)
- ZNF780B (zinc finger protein 780B)
- KRT8 (keratin 8)
- RPS8 (ribosomal protein S8)
- UBASH3B (ubiquitin associated and SH3 domain containing B)
- NEK10 (NIMA related kinase 10)
- FTL (ferritin light chain)
- PRSS23 (serine protease 23)
- ASAP1 (ArfGAP with SH3 domain, ankyrin repeat and PH domain 1)
- EIF4G3 (eukaryotic translation initiation factor 4 gamma 3)
- MTHFD1L (methylenetetrahydrofolate dehydrogenase (NADP+ dependent) 1 like)
- RPL38 (ribosomal protein L38)
- RNF220 (ring finger protein 220)
- CMIP (c-Maf inducing protein)
- MYO10 (myosin X)
- EIF4G2 (eukaryotic translation initiation factor 4 gamma 2)
- TIAM2 (TIAM Rac1 associated GEF 2)
- RASAL2 (RAS protein activator like 2)
- EGR1 (early growth response 1)
- RAD51B (RAD51 paralog B)
- NAV2 (neuron navigator 2)
- HSP90AB1 (heat shock protein 90 alpha family class B member 1)
- LPP (LIM domain containing preferred translocation partner in lipoma)
- ACTN4 (actinin alpha 4)
- RPS27A (ribosomal protein S27a)
- RPL11 (ribosomal protein L11)
- ZDHHC14 (zDHHC palmitoyltransferase 14)
- RPTOR (regulatory associated protein of MTOR complex 1)
- RPL31 (ribosomal protein L31)
- MSRB3 (methionine sulfoxide reductase B3)
- SDK1 (sidekick cell adhesion molecule 1)
- SEPTIN9 (septin 9)
- TRIP12 (thyroid hormone receptor interactor 12)
- GNB1 (G protein subunit beta 1)
- GLIS3 (GLIS family zinc finger 3)
- HMGB1 (high mobility group box 1)
- CDK6 (cyclin dependent kinase 6)
- IFITM3 (interferon induced transmembrane protein 3)
- LMNA (lamin A/C)
- ARID1B (AT-rich interaction domain 1B)
- CUX1 (cut like homeobox 1)
- FBXL17 (F-box and leucine rich repeat protein 17)
- ACTG1 (actin gamma 1)
- GALNT18 (polypeptide N-acetylgalactosaminyltransferase 18)
- ITPR2 (inositol 1,4,5-trisphosphate receptor type 2)
- SAMD4A (sterile alpha motif domain containing 4A)
- TBC1D22A (TBC1 domain family member 22A)
- PHF14 (PHD finger protein 14)
- MYOF (myoferlin)
- VPS13B (vacuolar protein sorting 13 homolog B)
- PRKCA (protein kinase C alpha)
- HSPA5 (heat shock protein family A (Hsp70) member 5)
- RNF213 (ring finger protein 213)
- ST3GAL3 (ST3 beta-galactoside alpha-2,3-sialyltransferase 3)
- BICD1 (BICD cargo adaptor 1)
- RPL28 (ribosomal protein L28)
- CTBP2 (C-terminal binding protein 2)
- KIAA1549L (KIAA1549 like)
- RPS21 (ribosomal protein S21)
